CPC006 HT115 6H-BRD-K05649647-20.0
Homo sapiens, Enrichr library LINCS L1000 Chem Pert

Set type: genes differentially expressed after treatment with a drug or compound
Resource: https://clue.io/

Up-regulated or higher (98):
- ACAA2 (acetyl-CoA acyltransferase 2)
- ADCY2 (adenylate cyclase 2)
- ADH5 (alcohol dehydrogenase 5 (class III), chi polypeptide)
- ALG12 (ALG12 alpha-1,6-mannosyltransferase)
- AMDHD2 (amidohydrolase domain containing 2)
- APMAP (adipocyte plasma membrane associated protein)
- APOE (apolipoprotein E)
- ARHGEF3 (Rho guanine nucleotide exchange factor 3)
- ARIH1 (ariadne RBR E3 ubiquitin protein ligase 1)
- ASMTL (acetylserotonin O-methyltransferase like)
- ASRGL1 (asparaginase and isoaspartyl peptidase 1)
- ATP11B (ATPase phospholipid transporting 11B (putative))
- ATP2C1 (ATPase secretory pathway Ca2+ transporting 1)
- ATXN2L (ataxin 2 like)
- BATF (basic leucine zipper ATF-like transcription factor)
- BIN1 (bridging integrator 1)
- BTBD2 (BTB domain containing 2)
- BTN2A2 (butyrophilin subfamily 2 member A2)
- C2CD5 (C2 calcium dependent domain containing 5)
- C5 (complement C5)
- CARMIL1 (capping protein regulator and myosin 1 linker 1)
- CCDC144A (coiled-coil domain containing 144A)
- CCDC15 (coiled-coil domain containing 15)
- CCL25 (C-C motif chemokine ligand 25)
- CCR9 (C-C motif chemokine receptor 9)
- CDH3 (cadherin 3)
- CEP76 (centrosomal protein 76)
- CGREF1 (cell growth regulator with EF-hand domain 1)
- CH25H (cholesterol 25-hydroxylase)
- COL8A2 (collagen type VIII alpha 2 chain)
- COPZ2 (coat protein complex I subunit zeta 2)
- CRB1 (crumbs cell polarity complex component 1)
- CROCC (ciliary rootlet coiled-coil, rootletin)
- CTF1 (cardiotrophin 1)
- CYP51A1 (cytochrome P450 family 51 subfamily A member 1)
- DCAF10 (DDB1 and CUL4 associated factor 10)
- DDR2 (discoidin domain receptor tyrosine kinase 2)
- DENR (density regulated re-initiation and release factor)
- DNAH9 (dynein axonemal heavy chain 9)
- DSG2 (desmoglein 2)
- EPOR (erythropoietin receptor)
- ERLIN1 (ER lipid raft associated 1)
- FBXL12 (F-box and leucine rich repeat protein 12)
- FBXO9 (F-box protein 9)
- FRY (FRY microtubule binding protein)
- GCLC (glutamate-cysteine ligase catalytic subunit)
- GGA2 (golgi associated, gamma adaptin ear containing, ARF binding protein 2)
- GRID2 (glutamate ionotropic receptor delta type subunit 2)
- H2BC8 (H2B clustered histone 8)
- HLF (HLF transcription factor, PAR bZIP family member)
- HUS1 (HUS1 checkpoint clamp component)
- IDH3A (isocitrate dehydrogenase (NAD(+)) 3 catalytic subunit alpha)
- INF2 (inverted formin 2)
- ITGA4 (integrin subunit alpha 4)
- JUN (Jun proto-oncogene, AP-1 transcription factor subunit)
- LAMC3 (laminin subunit gamma 3)
- LEPR (leptin receptor)
- LGALS8 (galectin 8)
- LSM14A (LSM14A mRNA processing body assembly factor)
- MAIP1 (matrix AAA peptidase interacting protein 1)
- MAP2K3 (mitogen-activated protein kinase kinase 3)
- MARS1 (methionyl-tRNA synthetase 1)
- MAU2 (MAU2 sister chromatid cohesion factor)
- MCOLN1 (mucolipin TRP cation channel 1)
- MEAK7 (MTOR associated protein MEAK7)
- MNAT1 (MNAT1 component of CDK activating kinase)
- MSX1 (msh homeobox 1)
- MTCL1 (microtubule crosslinking factor 1)
- MVB12B (multivesicular body subunit 12B)
- NPHP4 (nephrocystin 4)
- NPRL3 (NPR3 like, GATOR1 complex subunit)
- NUBP2 (NUBP iron-sulfur cluster assembly factor 2, cytosolic)
- ORC1 (origin recognition complex subunit 1)
- P2RY14 (purinergic receptor P2Y14)
- P2RY2 (purinergic receptor P2Y2)
- PAIP1 (poly(A) binding protein interacting protein 1)
- PCDH7 (protocadherin 7)
- PLS1 (plastin 1)
- PLSCR2 (phospholipid scramblase 2)
- PPP1R14B (protein phosphatase 1 regulatory inhibitor subunit 14B)
- PRKAG2 (protein kinase AMP-activated non-catalytic subunit gamma 2)
- PRKX (protein kinase cAMP-dependent X-linked catalytic subunit)
- RAC2 (Rac family small GTPase 2)
- RBCK1 (RANBP2-type and C3HC4-type zinc finger containing 1)
- RNASEH2A (ribonuclease H2 subunit A)
- RPA2 (replication protein A2)
- SERPINA6 (serpin family A member 6)
- SLC27A3 (solute carrier family 27 member 3)
- SLC29A1 (solute carrier family 29 member 1 (Augustine blood group))
- SNCA (synuclein alpha)
- SOS2 (SOS Ras/Rho guanine nucleotide exchange factor 2)
- ST6GAL1 (ST6 beta-galactoside alpha-2,6-sialyltransferase 1)
- SYT1 (synaptotagmin 1)
- TCERG1 (transcription elongation regulator 1)
- TRIM13 (tripartite motif containing 13)
- UBQLN2 (ubiquilin 2)
- UNC93B1 (unc-93B1 regulator of TLR signaling)
- VEGFA (vascular endothelial growth factor A)

Down-regulated or lower (43):
- ADA (adenosine deaminase)
- ADRA1A (adrenoceptor alpha 1A)
- ADRB3 (adrenoceptor beta 3)
- ADSS2 (adenylosuccinate synthase 2)
- AGK (acylglycerol kinase)
- ALDH6A1 (aldehyde dehydrogenase 6 family member A1)
- ALDH9A1 (aldehyde dehydrogenase 9 family member A1)
- ALDOA (aldolase, fructose-bisphosphate A)
- AP1M2 (adaptor related protein complex 1 subunit mu 2)
- ATF7IP (activating transcription factor 7 interacting protein)
- B4GALT7 (beta-1,4-galactosyltransferase 7)
- BIRC5 (baculoviral IAP repeat containing 5)
- BTNL2 (butyrophilin like 2)
- CAPZA2 (capping actin protein of muscle Z-line subunit alpha 2)
- CASP1 (caspase 1)
- CCDC81 (coiled-coil domain containing 81)
- CDSN (corneodesmosin)
- CHD3 (chromodomain helicase DNA binding protein 3)
- CLEC1B (C-type lectin domain family 1 member B)
- CNNM3 (cyclin and CBS domain divalent metal cation transport mediator 3)
- COLGALT2 (collagen beta(1-O)galactosyltransferase 2)
- CUL9 (cullin 9)
- CXCR3 (C-X-C motif chemokine receptor 3)
- DCUN1D4 (defective in cullin neddylation 1 domain containing 4)
- DHRS2 (dehydrogenase/reductase 2)
- DOCK6 (dedicator of cytokinesis 6)
- EID1 (EP300 interacting inhibitor of differentiation 1)
- EPCIP (exosomal polycystin 1 interacting protein)
- FAM234B (family with sequence similarity 234 member B)
- GATD3 (glutamine amidotransferase class 1 domain containing 3)
- HEBP1 (heme binding protein 1)
- HLF (HLF transcription factor, PAR bZIP family member)
- HLTF (helicase like transcription factor)
- IGF2R (insulin like growth factor 2 receptor)
- IL16 (interleukin 16)
- ITSN1 (intersectin 1)
- KAZALD1 (Kazal type serine peptidase inhibitor domain 1)
- MELK (maternal embryonic leucine zipper kinase)
- PRB1 (proline rich protein BstNI subfamily 1)
- PRPF4 (pre-mRNA splicing tri-snRNP complex factor PRPF4)
- TICAM1 (TIR domain containing adaptor molecule 1)
- ZNF821 (zinc finger protein 821)
- ZNF83 (zinc finger protein 83)
